Organism: Homo sapiens
Source: Harmonizome dataset LINCS L1000 CMAP Signatures of Differentially Expressed Genes for Small Molecules
Set type: small molecule perturbation
Association: gene-small molecule associations by differential expression of gene following small molecule perturbation
Measurement: gene expression by L1000 assay

Increased expression (419):
TMEM45A, CXCL8, MYC, CD2, FCER1G, PDGFD, TMEM47, SRGN, EGR2, MAPK13, FGFR1, PMAIP1, ELF3, C1S, COX5B, BBLN, GUK1, SLIT2, SH3YL1, NR1D2, MAFB, CHI3L1, SDC2, CXCR4, ZSCAN18,
RGS5, LAMP2, HMGN5, MMP19, GPM6A, OLR1, IFITM2, SEPTIN8, CLDN10, GNG10, SFTPC, CES1, NRN1, BACE2, SCGB1A1, ADD3, NEBL, NTS, PLAUR, OSMR, PDK4, COL6A1, TM7SF2, TM4SF1, RND3,
PFN2, MXRA7, CCL20, KCNMA1, PLXNA3, CLU, CFD, CXCL13, TENT5A, UPF3A, CDH6, COL6A2, FYN, GEM, GM2A, PDZK1, ACP5, NREP, FABP4, MAOA, AP3S1, SLC39A4, ATXN1, THY1, BHLHE40,
ECM1, SPEN, TMSB15A, SFTPA2, STT3A, COL21A1, JUNB, MSRB2, HLA-DPB1, EGR3, DDX3Y, CCN2, MAPKAPK3, RTN1, TIMP3, OLFM1, TSPAN5, ACKR1, DIXDC1, CD93, HBB, SHANK2, AQP9, ADH1B, ME1,
LPXN, HEY1, CAV1, EPAS1, CCL19, CXCL10, COXFA4L2, SOX9, ITGBL1, ALDH1A3, ZNF91, PDZK1IP1, HLA-DRA, TRD, FCGR3B, HACD3, DUSP2, LEF1, SLC34A2, CP, ANO1, TUSC3, MEG3, TGFB1, GUCY1A1,
ANGPTL2, CD3E, VDAC1, IL1R1, NDUFB2, TRA2A, CTSW, PRDX2, MAP1B, CRISP3, HPRT1, PLVAP, RABGAP1L, MAN2B1, TPP1, CRIP1, SERPING1, CTSS, ASPN, PRNP, CYB5A, ID4, GPR137B, CTBS, VWA5A,
SGK1, POSTN, FGR, LOC100505650, C5AR1, CCDC85B, LCN2, MMP3, TNS1, ITM2A, ABCA1, ISYNA1, CTSB, ACKR3, DAB2, TMEM230, KDM6B, CEACAM6, MXI1, GOLM1, CPA3, PLAU, CD52, ENO2, ACYP2,
CTSC, F12, CILP, GRIA2, EGR1, HIP1, IDS, SH2D1A, HLA-C, XIST, PSME1, IFI30, TRBC1, CTSD, IL7R, TNFSF10, CD48, TCF4, FRY, IL2RG, FBP1, CXCL9, CD9, NQO2, WIF1,
NCAM1, MAGT1, HLA-DPA1, DDX17, GATAD1, GADD45B, NR4A1, H2BC5, TAPBP, IL6, TFPI, CCR7, P4HTM, FGF13, HBEGF, RHOBTB3, ADAMTS1, SPRED2, IFITM1, TRAC, PLAAT4, TGM2, CRTAP, CHRDL1, CTSA,
ATF3, CPVL, SERPINA1, CCL4, SELENOP, PODXL, GALNT12, RBP1, LOX, CYBB, TLR4, MME, LOC100272216, COL18A1, AKR1C3, IFITM3, PLIN1, EIF1AY, SF1, TPD52, THBD, GADD45A, COL1A2, ASAH1, ATP2C1,
GPX3, SEL1L3, IGFBP7, PCOLCE2, DCUN1D4, MSX1, HLA-DQA1, PLAT, FXYD2, PLPP1, RHOQ, ITK, CPE, CYBA, LAMP1, FOSL1, TCTN1, RPS4Y1, 1060P11.3, SLC67A1, SKP1, TYROBP, TIPARP, MBP, CFI,
MICAL2, SPARCL1, EFNB2, ATM, TSPAN7, ZNF331, LAPTM4B, SSR3, GUSBP3, ZMYM2, EMC3, VEGFA, PROS1, ABHD14A, TTC3, MLLT11, ALDH5A1, NR3C1, CDKN1C, SERPINF1, BNIP3L, PLPPR4, PCP4, CADM1, PRF1,
AMFR, GPNMB, GREB1, MAN2B2, CHEK1, ZBTB35, RARRES1, LAMP3, NKG7, EPHX1, TARP, TIMM22, TRIB1, SCARB2, ATP6V0E2, KCND3, CD8A, CFB, CPB1, PTGS1, EMP3, TMOD1, MEF2C, CYP26B1, FOS,
CCN1, SULF1, CYP4B1, ROBO1, PHLDA1, IGFBP3, GLUL, GUCY1B1, SNHG32, DUSP1, NDUFA7, TCF7L2, ENPEP, REL, TMEM158, FOSB, GALNT11, NPTXR, HOMER1, SLC6A8, ADGRF5, ENPP2, PDP1, COL6A3, FNDC3B,
PRKCQ, PTCH1, PHLDA2, C1QTNF3, AZGP1, TNFAIP3, PLAGL1, HACD1, MYCN, DST, FOLH1, UBE2E3, TUBB2A, SCPEP1, ATP6V1D, PHACTR1, ISG15, ICAM1, AAMDC, SCG2, SAT1, DYNC1I1, SERPINA3, NR4A2, EIF5A,
CCL5, HCAR3, TSPAN4, CD3D, CDC42, SMARCA4, APLP2, STEAP1, UCHL1, SPON1, GBP1, THBS4, NIBAN1, WSB1, SMA4, G0S2, HSPB8, CRABP2, ADIPOQ, GOLGA8B, NR4A3, PGGHG, TNNT1, GPER1, AOC3,
KCNJ2, RNF13, RAMP1, STC1, SPON2, PBX3, NPIPB3, PCDH9, CKLF, SLC39A6, IL2RB, REEP5, KCNJ15, AQP1, ANKRD10, LGALS3, COLEC12, IFI6, CPD

Decreased expression (203):
PDCD10, FCGBP, MKNK2, PIK3CD, PUM1, DDIT4, EIF3M, CEBPZ, NGDN, CHORDC1, CSTF1, CCNA2, PIP4K2B, ADGRG2, OXTR, IGFBP4, MARCKS, PTPRK, VPS28, CX3CR1, UNG, COPB1, HEATR1, CA12, RAB14,
TM9SF3, SLC5A3, SLC43A3, HOXB7, ITPKB, RAB5C, MRPL12, ZFP36L2, PLCL2, OPN3, IMP3, MCM10, USP1, XPO1, SEC24B, SNRPB2, KRT7, KRT14, TES, CD164, ACSL3, FRAT2, KEAP1, PCNA, TCN1,
JADE2, HNRNPA1, KRT15, JCHAIN, PEG10, EZH2, MED1, LRRC8D, HSPA8, PLK1, HSPH1, XBP1, IVNS1ABP, AURKA, ACBD3, ATP1B1, PSMD12, TCP1, NUP50, ME2, DHX15, KRT17, ATMIN, LSG1, G3BP1,
KRT81, ARFIP2, PDS5A, DNAJA1, PACSIN3, TOB1, CD24, NMI, UMPS, ANXA3, LBR, CCT4, RASSF2, TSPAN8, MELK, HSP90AB1, HPGD, EIF3F, CAP1, YWHAE, PCLAF, NXN, STOM, TYMS, NOL11,
PLS1, KCNN2, NVL, GABRP, RAE1, CLTC, TGFBR2, BTG1, DNAJB1, PPP3CA, KDM5D, TBC1D4, CALML3, PDE4B, IRS2, SNRPB, CDK7, TLE1, RNPS1, CEACAM1, TOP2A, SWAP70, CANT1, KLK5, SUV39H1,
ECT2, CCNB2, RPP38, ARNT2, CSRP1, OXA1L, TM4SF4, USP6NL, TRAPPC3, DCK, NOP56, PTPRE, ZNF217, DTL, EAPP, ABCF3, NEFL, CDC20, ACAT2, CDC42EP3, MAPKAPK2, EEF1D, CDC42EP4, CCT5, EIF5,
KIF14, CDC25A, TSPAN13, TOB2, LTF, JMJD6, GAR1, CENPU, TLE4, TFAP2C, COL9A2, FBL, TCF12, SRSF1, CDCA4, POLE2, DCN, YWHAB, PSMG1, KPNA2, IDI1, LDLR, SOX4, PON2, PAN2,
ALDH1A1, NNMT, C1orf116, PSMG2, TMPO, LCP1, SLC25A6, IPO7, SERPINB5, ASPM, YTHDF1, RAB4A, TPD52L1, TOMM70, CACYBP, DEGS1, ARHGAP29, ADO, SPINK1, PROM1, TXLNA, RGS2, PUF60, SLC38A2, CXCL14,
RPL37A, TIMM9, STXBP1

Gene set: BRD-K79090631_CGP-60474_HCC515_24_h_1.11_um
